Organism: Homo sapiens
Source: Harmonizome dataset CM4AI KOLF21J CRISPRi Gene Perturbation Atlas
Set type: gene perturbation
Association: gene-gene perturbation associations by differential expression of gene A following perturbation of gene B
Measurement: gene expression by RNA-seq

Increased expression (262):
ROBO4 ATAD3C PGA5 KLHL1 PDE6C BIN2 DBH DPRX CXCR4 ROM1 SERPINA10 CYP2E1 PXT1 BHLHE41 FAM228A INHA ERICH6B MGAM SMIM38 TSHZ1 TBPL2 TMIE IGIP H3-7 TTLL2
SCRG1 MMP28 SPACDR PRSS50 SLITRK3 MYL7 GPR52 RP1L1 P2RY6 HRH4 INHBB IGFBP7 ARID3C HHEX OR2A1 TXLNB OR2A7 COX7A1 GPR75 SERPINA11 RSPO3 NEU4 ARSF GMNC SLC39A4
TRPV5 TNFRSF9 MS4A15 PSCA PLK5 SPOCD1 PLCH2 FETUB KCNJ5 SMIM5 CELF3 CELF6 IL22RA1 MAGEA4 HES3 SH2D6 CES5A MBD3L1 CCDC38 FAM90A12 PTH1R LDB3 MGAT4D SPEM1 ASB11
SRGN MLN CEACAM8 SLC2A9 TMPRSS6 IQCF1 PHF24 CFAP65 CCDC198 PNMA6F SPEGNB ANKRD42-DT IFT70B GLYATL1B IHO1 CFAP276 UBE2L5 RTL5 CCDC187 KASH5 SPATA22 OR51M1 FAM90A24 CKM THPO
DAO CCR6 CHRD TNFRSF19 TNFRSF14 MAGEB3 TUBA3E GNAI2 IDO2 TLR1 PDE1B MAGIX NGEF HTR3E HTR3D ABCA9 BEST3 ABCB11 LGSN PABPC1L2A MTMR11 SCN7A CAPN14 GNRH1 CDHR5
CIDEA MUCL1 HSF4 TSPAN32 FOSB ANKRD62 FOXE3 KLF1 CALML5 ITLN1 TMEM139 PLGLB2 AMER2 FUT5 SPHKAP OR56B1 TRPM1 GBA3 CCDC154 KCNK3 TIGD3 SLC7A9 RNASE11 HHATL CDH10
CYP2C18 AQP8 SERPINB12 UBQLNL HSD17B13 APOC2 RGS11 RAD21L1 ERICH6 APOC4 EMP1 GAGE10 ZBED6 MSLN IFNK SMCO3 NPY CTSW LCT SLC10A6 HIC1 PSG6 RTP3 PCDHGA11 CXorf58
MYO1G CORO6 SLC37A2 CCDC70 ZPBP UPK1B HRG TMEM184A COL17A1 AGBL4 ALLC HELT FAM216B TCTA SDSL C7orf33 GPR61 STOML3 ASCL5 RASL11A CDK2AP1 MATCAP2 ZNF784 EEF1AKMT1 MOCS3
ZZEF1 TCEAL1 PIPOX MAP2K5 PNPLA8 PTBP3 NAXE SH3BGRL2 RPP40 PIP4K2B AKR1C3 NEK11 TMEM126B SP1 RANGAP1 ITGB4 C1orf105 DNASE1L1 KLHL35 GET4 RDH10 FAM76A NOC2L FGD5 SERTAD3
PCDH20 SEPTIN2 WDR64 HPF1 PDLIM4 INPP4B MRPS14 PFDN4 ZC3H7A CBR4 SOCS5 TOP3B SH3BP2 ZNF33B CHMP1A DRC4 PF4 OTUD7A OGT RBAK HECTD3 USP14 UST TGFBR2 MCM5
APEX2 FAM219B PEBP1 RNF2 MAGI1 MGMT KHDC4 CDK2AP2 PLIN5 MRPL3 FUOM SLC4A11

Decreased expression (108):
GJA4 RAMACL GPR20 KCNRG FBLN7 BRINP3 GPR183 CHRNB4 OTX1 ICAM4 NLRP7 ANGPTL7 ATP6V1C2 TMEM86B KCNJ9 TMEM100 DRICH1 EPOP YPEL4 MCHR1 DPP8 BATF3 KCND3 C1orf202 LOC390937
TBX22 UPK3A AKR7L CTRL FGF16 KLK14 MAB21L1 RRH CLEC4G KCNA3 VSTM5 RAD9B CARD9 CD27 SCN1A AAMP RIPOR1 ZSWIM1 TMEM186 FASTKD2 CLTA TRABD2B BUB1B-PAK6 SIRAL1 NUDC
WLS OAF TRAM1L1 RAPGEF3 VTI1B LRGUK THAP7 ZDHHC1 NASP PAIP2 OLFM1 ABCC10 JUP TRAPPC13 SPATA33 SLC25A11 RPS14 CDC123 TRMO RNF128 HCN3 ZNF544 TTC23L GLA THOC2
IGF2BP3 PANK3 KHDC1 NMU NFKBIA CEP135 CKLF S1PR1 CLC CDA FYRD1 SPPL2A CHURC1 GORASP2 FAM78A AIMP2 MXI1 CENPP FBXL16 AASDH KCNK13 PPP1R16B SLC4A7 ATP6V0C TLCD1
ZSCAN5A CPT1C WDR76 DUSP22 CALB2 PRTG PRSS35 PIERCE1

Gene list: DNAJB5
DnaJ (Hsp40) homolog, subfamily B, member 5. DNAJB5 belongs to the evolutionarily conserved DNAJ/HSP40 protein family. For background information on the DNAJ family, see MIM 608375.[supplied by OMIM, Mar 2008] (NCBI Entrez Gene Database, 25822)
